Organism: Homo sapiens
Source: Harmonizome dataset CMAP Signatures of Differentially Expressed Genes for Small Molecules
Set type: small molecule perturbation
Association: gene-small molecule associations by differential expression of gene following small molecule perturbation
Measurement: gene expression by microarray

Increased expression (99):
- UBTD1 (ubiquitin domain containing 1)
- FRMD4B (FERM domain containing 4B)
- CLN6 (CLN6 transmembrane ER protein)
- PAK3 (p21 (RAC1) activated kinase 3)
- PGLYRP1 (peptidoglycan recognition protein 1)
- ATP2A2 (ATPase sarcoplasmic/endoplasmic reticulum Ca2+ transporting 2)
- PRR14L (proline rich 14 like)
- NR4A1 (nuclear receptor subfamily 4 group A member 1)
- GMEB1 (glucocorticoid modulatory element binding protein 1)
- GNG4 (G protein subunit gamma 4)
- MMP14 (matrix metallopeptidase 14)
- ARMC8 (armadillo repeat containing 8)
- G3BP1 (G3BP stress granule assembly factor 1)
- LIME1 (Lck interacting transmembrane adaptor 1)
- OR10J1 (olfactory receptor family 10 subfamily J member 1)
- APOC1 (apolipoprotein C1)
- MEGF9 (multiple EGF like domains 9)
- SLC18A2 (solute carrier family 18 member A2)
- CEP164 (centrosomal protein 164)
- PIK3R1 (phosphoinositide-3-kinase regulatory subunit 1)
- CISH (cytokine inducible SH2 containing protein)
- VAMP1 (vesicle associated membrane protein 1)
- ZNF358 (zinc finger protein 358)
- ATP7A (ATPase copper transporting alpha)
- ARNT (aryl hydrocarbon receptor nuclear translocator)
- TET3 (tet methylcytosine dioxygenase 3)
- C1S (complement C1s)
- KLHL23 (kelch like family member 23)
- GALR2 (galanin receptor 2)
- ZBTB7A (zinc finger and BTB domain containing 7A)
- MAB21L4 (mab-21 like 4)
- ALDH7A1 (aldehyde dehydrogenase 7 family member A1)
- MMP9 (matrix metallopeptidase 9)
- CNR2 (cannabinoid receptor 2)
- TACR1 (tachykinin receptor 1)
- FRMPD4 (FERM and PDZ domain containing 4)
- HCN2 (hyperpolarization activated cyclic nucleotide gated potassium and sodium channel 2)
- POU1F1 (POU class 1 homeobox 1)
- KDM4B (lysine demethylase 4B)
- IL36RN (interleukin 36 receptor antagonist)
- TMEM212 (transmembrane protein 212)
- RAB33A (RAB33A, member RAS oncogene family)
- ZBTB22 (zinc finger and BTB domain containing 22)
- HOOK1 (hook microtubule tethering protein 1)
- CHST8 (carbohydrate sulfotransferase 8)
- RPS4Y1 (ribosomal protein S4 Y-linked 1)
- FAM169A (family with sequence similarity 169 member A)
- RFPL1S (RFPL1 antisense RNA 1)
- SFTPB (surfactant protein B)
- TMT1A (thiol methyltransferase 1A)
- ALG12 (ALG12 alpha-1,6-mannosyltransferase)
- RIBC2 (RIB43A domain with coiled-coils 2)
- SLC16A6 (solute carrier family 16 member 6)
- KLHL22 (kelch like family member 22)
- STUM (stum, mechanosensory transduction mediator homolog)
- H3C1 (H3 clustered histone 1)
- KMT2A (lysine methyltransferase 2A)
- HAP1 (huntingtin associated protein 1)
- RASAL2 (RAS protein activator like 2)
- SORBS1 (sorbin and SH3 domain containing 1)
- SCARB1 (scavenger receptor class B member 1)
- NXPH4 (neurexophilin 4)
- STK4 (serine/threonine kinase 4)
- C1QL1 (complement C1q like 1)
- NR2F2 (nuclear receptor subfamily 2 group F member 2)
- WDR1 (WD repeat domain 1)
- SLC66A1 (solute carrier family 66 member 1)
- PHF7 (PHD finger protein 7)
- RRAGD (Ras related GTP binding D)
- BCL9 (BCL9 transcription coactivator)
- HPN (hepsin)
- PRKD1 (protein kinase D1)
- SYCP2 (synaptonemal complex protein 2)
- CCT6B (chaperonin containing TCP1 subunit 6B)
- ZNF639 (zinc finger protein 639)
- LYL1 (LYL1 basic helix-loop-helix family member)
- SYNE3 (spectrin repeat containing nuclear envelope family member 3)
- FOS (Fos proto-oncogene, AP-1 transcription factor subunit)
- TLR4 (toll like receptor 4)
- PTGDS (prostaglandin D2 synthase)
- AAK1 (AP2 associated kinase 1)
- TBX2 (T-box transcription factor 2)
- ETV7 (ETS variant transcription factor 7)
- MAPK8IP2 (mitogen-activated protein kinase 8 interacting protein 2)
- NCKIPSD (NCK interacting protein with SH3 domain)
- GIT1 (GIT ArfGAP 1)
- AURKA (aurora kinase A)
- VASH2 (vasohibin 2)
- IFNA2 (interferon alpha 2)
- SEMA4D (semaphorin 4D)
- FGFR1 (fibroblast growth factor receptor 1)
- ST3GAL2 (ST3 beta-galactoside alpha-2,3-sialyltransferase 2)
- RAD52 (RAD52 DNA repair protein)
- TRIM23 (tripartite motif containing 23)
- THBD (thrombomodulin)
- HRK (harakiri, BCL2 interacting protein)
- PHF20L1 (PHD finger protein 20 like 1)
- TEP1 (telomerase associated protein 1)
- SELL (selectin L)

Decreased expression (99):
ACTR1B, ADGRG2, ADPRM, AGPAT3, ANXA2P3, ARL14, AUH, AXIN1, BAK1, BCL2L2, BCORL1, CBR1, CEP131, CFAP44, CHPF, CLEC16A, COQ4, CORO1A, DCLRE1B, DDIT3, DEAF1, DNAAF11, DNMBP, DUSP8, EDC3,
ERAP2, EVPL, FANCE, FBXL7, FZD3, GNB1L, GPR176, GPR39, GPS2, GSDMD, GTF3C4, HINFP, HSF2BP, HYAL3, IL17RA, IRF2, ITGB2, JMJD4, KCTD20, KIAA0894, KLC2, KRT86, KYAT1, MAGEA6, MBTPS2,
MPP3, MUTYH, NSMF, PCK2, PCYT2, PDE1C, PDK1, PDLIM2, PIBF1, PILRB, PLA2G15, PLCB3, PLEKHA6, POR, PPT2, PRAME, PTGS2, PYCARD, RBM42, RGS19, RUSC2, SAMD9, SIRT2, SLC17A5, SLC25A28,
SLC35H1, SLC39A7, SLC8B1, SNHG3, SNIP1, SNTA1, SNUPN, SPAG4, STAG3L4, TBL3, TCN1, TMEM132A, TMEM183A, TRIM45, TRIM52, TSPYL2, TUBG2, USP5, WDR18, WDR76, ZNF350, ZNF8, ZSCAN5A, ZSCAN9

Gene set: pyrantel-2097
